Organism: Homo sapiens
Source: Harmonizome dataset CM4AI KOLF21J CRISPRi Gene Perturbation Atlas
Set type: gene perturbation
Association: gene-gene perturbation associations by differential expression of gene A following perturbation of gene B
Measurement: gene expression by RNA-seq

Increased expression (282):
PVRIG, GLYAT, CNTNAP4, OSGIN1, ZBTB42, GSTM5, PAX5, GFAP, SIGLEC9, XCL1, LBP, KCNMB1, SLC23A3, SSTR1, NANOS2, PPBP, FAM3D, P2RY8, OVGP1, TPBGL, SIX2, TMPRSS11D, HLX, TXLNB, FGF21,
ZSCAN5B, GPR55, SPINK4, LYNX1, TRPV5, C2orf78, CSNK2A3, SPACA5, FAM181B, TPPP, KCNU1, PRDM1, ALDH8A1, EMCN, RNASE1, BTBD16, OR5A1, PTCHD4, VCX, TSHZ1, ADAMTSL2, BSX, GUCY2D, TNFRSF9, OR7A17,
LACTBL1, C16orf86, MAGED4, NUDT18, TREML2, MMP20, TRPC5OS, RBP4, DRC5, PNLIPRP2, RD3, FIMP1, MYZAP, PROZ, FCMR, OR51M1, IMPG1, UGT2B4, MROH5, HNF1B, SOAT2, CD300LF, GBP3, PCDHGA9, OR56B2,
CPNE8-AS1, GREP1, H4C14, H3-7, TRIM75, H2BW1, TAFA3, SPATA46, BNIP5, SMIM41, FYB1, PRG4, ACE2, CD48, MAL, VSX2, TNFRSF14, ITK, C4orf50, LGALS7B, PCDHB11, PTPRC, PTPRQ, SLC35D3, FOXD1,
IL31RA, ULBP1, TMEM235, COX8C, OR2D2, SAMD11, IL1R1, CLEC17A, PLB1, MS4A13, TBX3, APOBEC4, RSPH14, TPTE, CACNA1S, FOXD4, C9orf57, POF1B, ADORA3, ARR3, CXCR5, GCOM1, NOX3, CYP1A1, CDHR4,
KLHL41, IL21R, PRM1, CTAGE15, C20orf173, TMIGD3, PRSS54, STAB1, VAX2, ITGBL1, LRRC43, CH25H, ERICH4, CT55, GRIN1, OPRK1, HPX, TDRD10, HTR1B, IGLL1, CA5A, LGALS12, TSPAN16, LAMB4, PCDH20,
CNGB1, NPY2R, SMPD1, MB, FGR, ITGA11, F2RL2, ENTPD2, DRD5, SHISA8, MUC19, RUMY3, KCNN4, TEKT2, CATIP, PCDHA11, PTPN20, ITGAL, ACKR1, MSANTD1, ANKRD30B, MT1M, HYAL4, TEX38, TMPRSS13,
PTPN7, ZNF396, THEM5, LPO, ASCL2, TRPM2, OR56B1, LAMP5, TEX35, NLRP1, PATE1, CD34, MMP12, PADI3, ISLR2, FADS6, CMPK2, GCSAML, GABRG1, MNX1, PRPH2, LRP2, GGA1, DAZL, NATD1,
FAM169A, FSHR, JHY, ELF4, MID2, ZBTB47, LMO1, DENND1C, STARD5, TMEM253, ZNF362, ILDR2, GADD45G, TMEM81, EYA1, SNAP23, RTF1, RBM19, NFE2L1, IRF1, PIK3C2G, RABGAP1, RIT2, SPMIP5, VDAC3,
MT1H, ADAM22, ZNF384, ZNF709, MARK1, CHAF1A, SOS1, GON4L, WDR17, GRM6, CEP43, TAOK1, MPV17L, DDHD1, ASAH2B, PHF21B, GOLGA4, A2ML1, DCP2, EPS15L1, CAMSAP3, CPSF6, BEX4, ZSWIM5, CMTM7,
KCNJ6, ZCCHC2, FAM89B, AK6, GTF2H2C, DACT2, RNF167, BRSK1, RNF24, DR1, GPR75-ASB3, AK2, ZNF574, NDUFB2, SLC20A1, ZNF90, USP1, PTGR3, CCDC122, DYNC2H1, POU6F2, EFNB3, ETV4, MTFR1L, DRC11,
POLR1A, LPP, ANKEF1, C19orf44, AP3D1, KBTBD3, SLC71A2

Decreased expression (115):
NDNF POMGNT2 OLFML1 TRAM1L1 PRCD EFNA3 VAMP5 OXCT2 OVOL1 IL32 SLC16A8 CMKLR1 FUT3 MGAM SMCO3 NHLRC1 CYP2F1 POMC PANO1 CFAP74 TPH1 EBI3 H2BC8 LRRC56 ANPEP
LRRC36 FBXL22 ABCB4 INKA1 CER1 CFAP100 KCNIP3 FCER1G SERPINB3 ODAD1 SLC6A13 SMPD3 SEMG1 NFIX ZNF879 SLC22A5 GALNT14 TM4SF18 SRGAP2C NBPF3 SLC5A4 PTGR2 TRIM24 TMEM131L SLC4A10
HLA-DRA TSC1 RELA ZNF66 APOC1 CHCHD7 UQCC2 PSMB4 TOMM6 SLC25A15 CLDN12 GRPR MX1 DNAAF10 ANKZF1 ACOX1 PPP1R1B ZNF572 MTCL2 NAGS TXK DSCAML1 FOXO6 ANGPTL1 DOK3
ROMO1 WNT5A STX12 ACSL3 NRP2 ZNF547 BTN1A1 PTCH2 NOS3 ZEB1 FBXW10B TOX3 TGFB3 POLA2 CUL4B SIK3 CYLD FNIP1 PKNOX2 KCTD9 SACM1L EIF4G2 L3MBTL3 TMED3 PWP1
SSH2 ASB7 FBXW7 ATP11B ITM2A SLIT1 ZNF880 MYOZ3 MCM6 CNOT10 SCGB2B2 MOCS1 FAM107B ARHGAP45 USP18

Gene set: PEX3
peroxisomal biogenesis factor 3. The product of this gene is involved in peroxisome biosynthesis and integrity. It assembles membrane vesicles before the matrix proteins are translocated. Peroxins (PEXs) are proteins that are essential for the assembly of functional peroxisomes. The peroxisome biogenesis disorders (PBDs) are a group of genetically heterogeneous autosomal recessive, lethal diseases characterized by multiple defects in peroxisome function. The peroxisomal biogenesis disorders are a heterogeneous group with at least 14 complementation groups and with more than 1 phenotype being observed in cases falling into particular complementation groups. Although the clinical features of PBD patients vary, cells from all PBD patients exhibit a defect in the import of one or more classes of peroxisomal matrix proteins into the organelle. Defects in this gene are a cause Zellweger syndrome (ZWS). [provided by RefSeq, Oct 2008] (NCBI Entrez Gene Database, 8504)
